Set: LJP005 HCC515 24H-GDC-0980-1.11
Species: Homo sapiens
Database: Enrichr library LINCS L1000 Chem Pert
Set type: genes differentially expressed after treatment with a drug or compound
Resource: https://clue.io/

Up-regulated or higher (101):
ABHD2, ADAM10, AHNAK, AKT3, ALCAM, ALDH1A1, ANG, ANXA2, ARL6IP5, ARMCX1, ATP5MC2, BBLN, BEX1, CCDC92, CCNG2, CD44, CDK19, CDK5RAP3, CSNK2A2, CTSB, DAPK1, DIAPH2, DSTN, EFNA1, EIF2D,
EIF4B, ERGIC3, FAXDC2, FN1, FOXO4, FXR1, GLUL, GOLGA8H, GPX3, GRN, H2AC6, H2BC5, H2BC8, HDAC5, HGSNAT, HMG20B, HOXC6, ICA1, IDS, IGBP1, JAM3, KLHL24, LETMD1, LGALS8, MAGED1,
MAOA, MINDY1, MTUS1, NEAT1, NFE2L1, NOP53, NUPR1, OPN3, ORAI3, PBXIP1, PDGFD, POLD4, PPL, PROM1, PSAP, QARS, RAB13, RAP1GAP, RNASE4, RSRP1, SAT1, SATB1, SCNN1A, SCPEP1, SECISBP2L,
SIDT2, SNCA, SORBS2, SPAG9, SPARC, STAT6, SYBU, SYT1, SYT17, TCTA, TFPI, TIMP2, TKT, TNFSF10, TPP1, TRAPPC6A, TRIM8, TSC22D3, TXNIP, UCHL1, UGDH, VAT1, WDTC1, XIST, YIPF3,
ZNF185

Down-regulated or lower (62):
CDC7, MELK, SAMSN1, IDH3A, VRK1, PODXL, HPRT1, TFRC, AK4, TRIP13, PLCB3, TGFBI, PLA2G2A, STK10, SRSF3, TUBB6, CCL2, HNRNPAB, GBP1, FEN1, DDIT4, CCNE2, PSMG1, RANBP1, CDC25A,
HIGD1A, CCNA2, OLFM1, ACAT2, GINS2, DTL, FOSL1, FABP5, ETS2, SLC16A1, MCM6, WT1, SRSF7, IFRD2, EIF5, CXCL9, EFNB2, CDC6, KIF20A, GINS1, CA2, PEX3, IGFBP3, TMEM47, HDGFL3,
ITM2A, DES, POLE2, MCM4, MCM3, CTPS1, G0S2, S100A2, CLEC2B, MCM10, HLA-DRA, TCL1A
